# MCF7 UNC1999 100NM 24H

Organism: Homo sapiens
Source: Enrichr library Sciplex Drug Perturbation Signatures 2025
Set type: genes differentially expressed after treatment with a drug or compound
Resource: https://jaspar.elixir.no/

Up-regulated or higher (498):
PPP2R3A, ZSWIM5, EEF1A2, JUP, SET, SSR1, BCAP31, YWHAE, ARID1A, PDE6D, G3BP1, NEBL, MUC1, ERGIC1, ERGIC3, DCLRE1C, SAE1, ZC3H13, AGTPBP1, HERC2, SMAD5, PPP2R5A, HM13, RPL7L1, RUFY2,
CCT5, LMBR1, PRRC2C, CST3, CTNNA3, ITSN1, NDUFS6, USP4, COX6C, CSNK1D, AMZ1, ANXA2, BASP1, TMEM87B, ESF1, YWHAQ, CABLES1, EFTUD2, PLXNA4, FZR1, DNM2, AKT1S1, BTBD9, LDLR, DCAKD,
MCC, RPL36, CUX1, STX4, CTSD, RPS15A, SUPT3H, SRP72, KIDINS220, LRBA, CLCN3, ZRANB3, STRBP, SKA2, TIAM2, TMEM141, ERBB3, EIF5AL1, SYBU, TPD52, AMBRA1, AARS1, FRYL, TRIM66, ACTG1,
ACTR3, SAP30BP, RTL8C, MYO5C, SLC4A2, TMBIM4, RAB31, KDM5B, ENO1, RPS4X, NMRAL1, NAMPT, TRIM33, AVL9, OPHN1, CLDN4, EHBP1, PFN1, RAD21, ELP4, RPL37A, CYB561, OGDH, GAB2, CCND1,
GSK3B, FXR1, FBXO11, PATJ, UBL4A, ARIH1, DNPEP, CYBA, RPL6, AFF1, RPL11, RPS19, ATAD2, LAMP2, SF3B2, PSMD4, PHPT1, SLC30A6, SDK1, ZFC3H1, PDIA4, DIS3L2, CBX1, GTF3C4, RPS2,
RPL12, GRHL2, VPS72, SEC24A, CHKA, ARID2, RERE, TTC39A, ATG7, COPB2, RAPGEF1, VSIG10, GORASP2, GTF2I, GANAB, USP3, RAP1GDS1, TPCN1, RPS28, S100A11, WWC3, LRP5, ITPR2, ZNF462, TNKS2,
IPO4, MEF2A, MSH2, PAPSS2, TPGS2, USP7, MGME1, VKORC1, GMEB2, MAP4, POM121, ARHGDIA, SHANK2, AUTS2, PPP2R2A, GNA14, EIF2AK3, UBAP2, COQ4, DENND4A, FANCI, AP1M2, FAU, ABCA3, DLGAP3,
ATXN10, PSMB7, NCAM2, PIP5K1A, ANP32A, SERBP1, SMG6, ATXN7, GLRA3, SMURF2, PFKFB3, EXOC3, SLC12A2, SYTL2, PKM, BRIP1, RNF13, NT5C2, EIF3E, TOB1, IRS1, CDPF1, RICTOR, PPM1L, KLHDC10,
HECTD1, RBMS1, PPM1D, PIK3CB, RPL3, RALY, CCT3, WDR59, SNRPA, RPS14, CTPS2, KIAA1191, NSD2, WSB1, ZMIZ1, VPS53, CYBC1, ANAPC11, MLXIP, KCNK1, SEPTIN9, TIMM9, INTS1, PSMA3, GAPDH,
GALNT3, TOMM6, CSTB, LMNA, PSMD1, SULF2, PTPRG, RPL34, FLNA, RBM3, UGDH, TM7SF3, ATRNL1, TAGLN2, CDC73, HACD2, PREX1, LGALS3, SPPL2A, NADSYN1, STARD10, DCTN2, CSDE1, IREB2, HSD17B4,
WDR37, NLN, GNB1, ECPAS, LAPTM4B, NOP53, OSTC, RPL28, NAP1L4, PRKCSH, UQCRQ, KDM1A, NFX1, PTPRE, MDM2, MZT2A, COASY, TMEM120B, EVL, SIK2, TRAPPC6A, EEF1D, TBCE, CRIP2, LPP,
SPINT2, ASF1B, TLK1, CMSS1, ADIPOR2, DYNLL2, LONRF2, ERBIN, CCSER1, THSD4, DCTN1, HUWE1, PRTG, AHNAK, JPH1, SMIM14, SLC71A2, UBE2E2, PACS1, ALCAM, TMEM127, PARP4, USP15, ATP6V0B, AHCYL2,
OSBPL1A, LACTB2, KAZN, NACC1, UBC, ARFGEF2, ZC3HAV1, DOCK1, ITGB4, PSMA4, RPL7A, GNB2, NCAPG2, SRPK2, GART, PAPSS1, CHCHD2, KDM4B, ZNF623, SUGP2, WAPL, KDM2B, FOXN2, IWS1, FLNB,
FBXW8, MYL6, SLC31A1, TBC1D22A, SORCS1, UBAP1, COX7C, SYT1, FOXP1, PRKCE, DIAPH3, TSC22D2, HSF1, RPLP0, RPS6, YAF2, PABPC1, ZFHX3, ETF1, GPRC5A, SLC25A2, FNBP4, TMSB10, SLC39A11, POMP,
SLC38A1, ZNF3, SNX29, GTF2IRD1, INF2, RPL30, KRT8, PIAS1, TRAPPC9, THRAP3, GSE1, CNOT4, STIP1, FNBP1, SCAP, JPT1, SQSTM1, GCLC, BMP7, PPP1R15B, PCSK6, PCED1B, TTC28, PA2G4, SETD1B,
HS3ST3A1, SCRN1, CLU, GCLM, SND1, TM7SF2, EXT1, ANKRD26, NOTCH2, SERP1, TMEM258, SUMO2, HSPB1, EIF3H, ATP5F1C, RPS11, MLLT10, LRRC58, COG3, ZHX2, RSBN1L, ERBB4, UXS1, COPS3, ZNF609,
BTBD2, LYRM2, IMMP2L, SNX5, FTSJ3, RPL38, MAST4, KRT19, POTEF, SEPTIN11, N4BP2L2, HMOX2, ABCA12, CTTN, TRIO, TRIM37, ZNFX1, CENPI, MPZ, ANAPC16, FOXO3, NSMCE1, MTHFD1L, COG4, RALGPS1,
SRP54, PPP1R2, RPL23, FAM234A, SLC6A4, TJP2, LOC112694756, CBFB, PRKCA, VDAC2, TYW1, DLG5, SIPA1L3, AKR7A2, RBL2, SMIM7, ZKSCAN1, SECISBP2L, PDXK, NAA50, SFPQ, TRPC4AP, PPIB, SUCO, FOXRED2,
MRPL13, RSL1D1, EIF1, RPL36A, PTPRA, ZMYND8, URGCP, CREB3L2, PSMC5, SERINC5, DTNB, ATP5F1B, GNPDA1, COX8A, DTNA, SYNGAP1, BBX, RBM47, NXNL2, DHCR7, OSBPL9, RPL8, RPLP1, VWA8, PTGES3,
SH3D19, RPS3, GIT2, HSP90AB1, SGCG, NRDC, TAOK1, PPDPF, VAC14, TOM1L2, LRIG2, LTAP1, OPA3, IARS2, XPO6, LYPLA1, UBE4B, ANKRD13D, ZFR, NELFCD, KRIT1, AP4E1, RINT1

Down-regulated or lower (498):
CARMIL1, ADGRV1, TAOK3, TPM4, SPTSSB, GATA3, ATRX, VPS35, MCM3AP, MBOAT2, ADD1, CLASP1, ENSA, GPATCH2, RAB3GAP2, INO80, RCOR1, CUL3, ASPM, HLTF, EPS15L1, LLGL2, MAP3K2, USP32, MARK3,
YTHDC1, ZMYND11, STAT1, TAF7, STK24, SYT10, NCOA6, SETDB1, SEMA3C, DCDC2, HIPK2, SPTBN1, RAB1B, RHOBTB3, ZNF75D, PGR, PAN3, DYRK1A, ACACA, PBX1, EIF4G3, CHCHD3, KLF6, CENPF, SCAF11,
HERC1, VKORC1L1, SPNS1, VCL, SLC39A6, MAPK9, PARD3B, EXOC7, RFX3, PPM1H, INSIG1, MTCL2, MALRD1, IFI6, NUMB, BCAS3, CENPP, ENAH, PSME1, PBX3, TPT1, CACNG4, UGGT2, ASH1L, COG5,
KDM2A, TRPM7, TRIM25, ZNF292, XPOT, TUBB, SLC20A2, TASOR2, KDM3B, PARD6B, SLC44A2, RPS21, ATP2B1, BAZ2B, GPATCH2L, POLK, FTH1, TJP1, SOS1, EML4, PIP4K2A, UBE2G1, RNF130, AP2S1, GAK,
AHCTF1, LRP6, PPP1R13B, ANKRD50, NUP98, NF1, GREB1, PSMD2, CIZ1, CDR2, DCTN5, NCS1, ZHX3, NPC2, HP1BP3, KMT2A, KMT2E, NUDT3, NEDD8, ZMYM2, CELSR1, AURKA, SNRPA1, AOPEP, LRSAM1,
VPS13B, SYT12, XPO4, RRAS2, APBB2, IFI27, SMYD2, MREG, LAMTOR1, DENND1A, SGMS1, PFKL, PKP4, SATB2, MYH10, MUC16, ELOF1, MACF1, SYTL4, TMTC3, TBL1XR1, NCOR1, CDKAL1, TEAD1, TMEM18,
ANKRD11, HNRNPR, CRYBG1, KIAA1671, ADARB1, CSNK1A1, EPHA4, UBR3, MECOM, PITRM1, DDB2, PTPN4, ANO6, H1-0, XIAP, ARRB1, PPM1G, FOXN3, NR2F2, LRIF1, CDYL, SRRM2, DDX56, UQCC1, MKI67,
PLXDC2, RPRD2, RERG, MAP3K20, ZNF785, BCAS2, TANC2, REPS1, RANBP9, TPR, DSG2, NUCKS1, PAWR, ANKS1B, STARD13, TBC1D9, PTP4A2, AK1, RALGAPA1, TASP1, RYBP, PHIP, RPRD1A, PPP3CA, RFWD3,
MSI2, TPRN, SERINC1, ERC1, ZNF217, USP9X, GNAS, KATNIP, PTMS, ACTR3C, ZFP36L2, NT5DC1, TOR1AIP2, ILF3, TUBD1, RAB28, ABHD18, EXOC6B, RFX7, CDH15, CBX5, DLC1, SLC7A2, MDGA2, PITPNC1,
CHD6, ATRAID, AP2A1, MAGED1, HARS1, PCNT, BICRAL, CD63, PUM2, XRCC6, RPS8, TMOD3, DDX42, DSPP, WDR20, SKAP2, SCD, BAZ1B, DPH6, LATS1, NFE2L1, FBP1, TAF3, HERC4, RGS6,
ATP1B1, WWP1, MAGI3, VTI1A, ZNF518A, PTPRK, TSC22D1, ARHGAP12, LCOR, UBB, BRCA2, SNX9, SENP6, ACER3, SYNE2, PTDSS1, ADAMTS19, TMX4, MAN1A2, PAPOLA, ZNF107, OGA, DNMBP, HSPA4, RAD51C,
ARHGAP10, HDAC8, MYOF, SSH2, MAP4K3, ARHGAP5, PLCB1, HNRNPA2B1, RPS7, PARD3, SKA3, TET2, MBNL1, LARP1, DLG1, TMCC1, PROSER2, ANLN, TTBK2, UBTF, COL5A1, MON2, SETD5, SLC35E1, MTDH,
PRRC2B, JMJD1C, BAG3, BCAR3, TRIM44, FNDC3B, RTF2, THOC2, TMEM135, ZDHHC20, TRPS1, RABGAP1L, DIP2B, MYO5A, YME1L1, CTNND2, CCAR1, AKAP10, GFRA1, VPS13C, SIN3A, SIPA1L1, LARGE1, GABPB1, EPHA6,
RAPH1, CAMSAP2, PMEPA1, MPHOSPH10, COPB1, NRIP1, STOX2, ZNF721, KIF3B, FBXL17, TBL1X, CHEK2, TXNIP, MICU1, IQCB1, USP14, CREBBP, TMEM245, MARCHF6, ACBD6, ZNF566, CBL, PARP14, ARFGEF1, KLHL20,
PRR11, ELAVL1, TOP3A, ARHGAP11B, NPNT, GPR107, TCF25, USP8, RPL4, ARMH4, GINM1, NAP1L1, YWHAB, CCDC47, RABGAP1, SCUBE2, TENT2, TUG1, PRSS23, FUT8, NPAS3, MLLT3, CENPE, SQLE, WIPF2,
AKAP13, ESR1, GLG1, LGALS3BP, HMGB1, LRP10, HIBADH, EMP2, RPL29, HNRNPK, PTPN12, LARP4B, KPNA6, MRTFB, ISG15, LARS2, DSCAM, GSTCD, SLC30A9, LGR4, TMEM178B, PDSS2, SRRM1, ZNF75A, SPECC1,
KTN1, PHTF2, SRGAP2, MAP3K1, ZSWIM6, BCL2, APP, DAAM1, SPATA13, ALMS1, TTLL10, LCORL, CDK4, ITGB1, ZBTB7A, NBAS, USP34, PKD1, CAPZB, ELK4, PTBP3, VAPB, HECW2, HSP90AA1, FANCM,
EXOC1, CNKSR3, RABEP2, GREB1L, DST, GPHN, SCGB1D1, CDH18, SRGAP1, CALCR, CYRIB, TLN1, CPSF3, SGO2, PCF11, MAP4K4, ARL8B, PTPN3, DNMT1, SYAP1, BIRC6, COL4A5, YWHAZ, CERT1, GOLGA4,
CXXC5, TRIP11, ATXN7L1, CMTM6, CALM2, SPG7, SETX, CDC42BPA, XPO1, AREG, SMC4, SCARB1, SLC35H1, TTK, NFIB, PROC, SBF2, MED13, CD2AP, ITPRID2, LARP1B, USP33, RTN4RL1, RAD9A, MCU,
SMG7, TLK2, PDZRN3, OVOL2, PRLR, BCAS4, NCEH1, PLEKHF2, CYFIP1, RHOD, CDC42, GNAQ, NECAB1, PLK2, XYLT1, PHC3, ABR, NCOA3, SHLD2, DCPH1, SNRNP200, WAC, INPP4B
